Organism: Homo sapiens
Source: Enrichr library L1000 Kinase and GPCR Perturbations
Set type: genes differentially expressed after knockdown, knockout, mutation or overexpression of the named gene
Resource: https://clue.io/

Up-regulated or higher (300):
ACADSB, ACOXL, ACP1, ACTB, ADAM20, ADARB1, ADCY2, ADRB1, AFF2, AGBL2, ALDH7A1, ALPL, AMELX, AP3B1, APIP, APOE, ARHGAP11A, ARHGEF15, ARL2BP, ATAD5, ATF7IP2, ATG7, ATP5F1A, B9D1, BACE2,
BAZ1B, BFAR, BRD1, BRIP1, C1D, C4BPB, CACNA1I, CACNG5, CAPZB, CBX4, CCDC30, CCDC57, CCDC7, CCHCR1, CCT8L2, CCZ1, CD1D, CD226, CDC37, CELF1, CENPI, CEP43, CFAP46, CFHR4, CFI,
CFP, CFTR, CHERP, CIDEB, CILK1, CLASP2, CLOCK, CNGA1, CNGB1, CNOT8, CNTNAP3B, COIL, COL4A4, COQ7, COX7A2, CPLANE2, CPN2, CPNE1, CPSF4, CR1, CREG1, CRELD1, CRELD2, CRHR1, CYP19A1,
DBH, DCAKD, DDOST, DDX28, DLX4, DNAI4, DNMT3L, DOC2B, DUS2, DVL2, DYNC1LI1, ECEL1, EDEM2, ELOA, ENTR1, EPB41L2, EPPIN, ETV1, F2RL2, F7, FBXO38, FBXW11, FLOT2, FSTL4, FTO,
G3BP1, G6PC2, GARRE1, GATA4, GLP1R, GLRA1, GNG13, GOT1, GPX5, GRM2, GSTA3, GVINP1, H2AZ2, H3-4, HCK, HCRTR1, HELZ, HES1, HLA-DOA, HNRNPF, HOXA3, HOXA4, HOXA5, HOXB1, HRH2,
HSPBP1, HYMAI, IFNA16, IFT27, IL12RB1, INTS7, ISOC2, ITSN1, KANSL2, KATNA1, KCNA4, KCNE2, KCNJ5, KCTD20, KERA, KIF15, KIZ, KLF12, KLHDC10, KLHL25, KPNB1, LIG1, LIPA, LMBR1L, LOC100131298,
LOC100131510, LOC100287590, LOC441601, LRTM1, LY6G6E, LZTFL1, MACROH2A1, MC2R, MCM3AP-AS1, MFAP4, MICOS10P1, MRAS, MRPL39, MRPS15, MRPS22, MRTFB, MSL3, MTTP, NCAPH2, NCBP1, NCK1, NDOR1, NOSIP, NUP188, NUP205,
OCRL, OLFM1, ONECUT1, OPRPN, OR7C1, OSBPL9, OTUD7B, PAX1, PAX3, PCDHGA3, PCYT2, PDE5A, PEAK1, PELO, PGC, PHACTR2, PIGB, PIK3C2A, PJA2, PKMYT1, PKNOX2, PLP1, POLA1, POLR2A, POM121L2,
POT1, PPARA, PPIE, PPIP5K1, PPP2R5C, PPP4C, PRDM10, PRDM11, PRIM2, PRMT7, PRPF40A, PRUNE1, PRY, PSMA6, PSMC3IP, PTCD2, PTP4A1, QTRT2, RAPSN, RBBP9, RBM3, RDH16, REG1CP, RFX1, RHEB,
RPL15, RPL27, RPL41, RPL6, RPS18, RPS27A, SCAI, SCNM1, SDC1, SEMA3A, SEPTIN2, SFRP5, SHBG, SHCBP1L, SIGLEC8, SIRT5, SLC2A8, SLC4A5, SLC66A3, SLC6A15, SMARCA5, SMIM8, SNAPC3, SNX1, SP2,
SPAG11A, SPATA6, SRP19, SRSF1, SRSF2, ST7, ST7L, ST8SIA1, STAT5B, STRN, STX2, STXBP1, SUMO2, SYN2, SZRD1, TAF1, TBC1D22B, TBCCD1, TEX12, TEX13A, TEX41, TIAM2, TLX3, TMCO6, TMED7,
TMEM123, TMEM94, TMLHE, TOP3B, TPK1, TREX2, TRMT9B, TSGA10, ULBP1, USP53, UST, UTY, VNN3P, VPS33A, WARS2, XYLB, YTHDF2, YY1, ZBTB14, ZCCHC14, ZCCHC4, ZNF197, ZNF460, ZNF518A, ZNF771

Down-regulated or lower (300):
RAB3B, PUM3, CXCR3, MPL, MRPL20, H2BC10, IRS4, TFIP11, TMPRSS5, PAM, GTF2B, MAPK13, LIM2, TJP2, TUBGCP4, NPY2R, NSDHL, PSMA1, CAMSAP1, HAND2, EIF6, MAST4, GNRH2, AAGAB, MC1R,
SPG21, DNTT, DLEU2, CFDP1, FKBP2, PRKCQ, SMG5, PF4V1, WASHC3, VDAC2, HTR7P1, EMX1, SALL1, DOCK6, OGDH, FAM3A, ERCC1, SLC12A9, AP5Z1, BICD1, HSPA12A, NYX, ASIC1, KCNH1, SCAND2P,
GPR45, MAP6D1, CHRNG, BORCS6, ZNF33B, RARA, PAAF1, PTAFR, PLA2G3, DBNDD1, GPR135, DOCK5, AMPD3, ADCY1, MAGEC3, PIWIL2, FAM186A, KRT23, LRIT1, TNK1, DOP1B, SLC25A13, MAP4K2, GPD1L, KRT19P2,
SLC35E1, AKAP11, GDAP1L1, NIN, PATZ1, FKBP6, CBLC, TUBA1B, TINF2, VSX1, ADPRM, GALNT10, MTMR9, NPLOC4, GRWD1, RPS13, NOL9, DPF2, ARID5A, YEATS2, BMP8A, NAA80, GLRX2, LCMT2, PYGO1,
CCDC9, FLCN, LINC01711, TAOK2, ZNF266, TMEM127, ITGB3, ZNF282, NAT9, B3GNT3, CACNA1H, OSBPL10, ASMT, ACO2, TRMT1, PTPRM, IMPDH2, LIMK1, KCNMA1, GADD45A, SFT2D2, NLRP2, IGF2BP3, FLJ13224, IDS,
NEDD4, SLC25A44, CRYBA1, CHPF2, HS3ST1, SNAI2, RASA3, INS, AIPL1, PCDHGA11, TRIM9, CRX, GUK1, IL37, MMP15, ZZEF1, ERCC3, SPHK1, SMPDL3B, EIF3J, ABI2, MMP8, NRL, RBM15B, SNU13,
CCDC68, MYL10, CHRNA10, PLEKHM2, PAX5, SQSTM1, SCML1, CNIH3, LOC399491, SEMA3B, FGF18, SETD4, SCN3A, TRIB1, NONO, BCORL1, NACAD, PLEKHF1, NAB2, GTPBP1, CLCC1, SCARB2, FN3K, GULP1, CD47,
MEF2D, PEX1, FRMD4B, FAT1, SPEG, MED9, KCNAB3, ATAD3A, XPO4, ZEB2, NT5DC3, ADAM8, HTR6, ZBP1, HIF1AN, RBM19, ASIC4, NUDT7, POMP, RTCA, S1PR2, PYCR3, FAM120A, PIK3R1, TCP10L3,
SLC25A42, REEP2, THUMPD2, NXPH3, ZNF783, CDC37L1, AOC2, SH3TC2, BTG2, LIF, CRY2, RHBDF1, LIN7A, DHRS12, NLE1, RUFY3, STEAP1B, GDF15, TIMM8A, SMPD1, NTN3, NPPA, ADAM19, HMX1, JMJD7,
CHRD, KCNA5, ELMO3, AP3S2, SLC66A1, MINPP1, DDR1, NCOR2, ADGRL1, ATP6V0A2, KIAA1614, CORO7, TSR2, GPR37L1, BRF1, SDHB, ATXN1, ZNF263, SLC44A1, VEGFC, CCDC134, GRIK4, GRIA4, MTMR10, KIFC3,
GP6, AAK1, OPRD1, ZNF358, KLHL1, ICAM5, FAAP100, PIP4K2A, DR1, ENOSF1, ZNF3, UBXN4, APBB1, KCNE1, ZNF212, SCNN1A, CAMK2A, ASB1, RGS6, FAM168A, CABP2, H4C4, BID, MAN1A2, RND3,
PDC, R3HDM4, FER1L4, WDR33, ENTPD6, TMED5, NRP1, MGAT3, USP19, B4GALT7, H2AC13, TBX21, ZDHHC7, NEURL1, PLCXD1, SEC61A2, AP2A2, TMEM39A, KLHDC4, PCDH1, TENM1, AREL1, RPS4X, SGTA, UBR4

Gene set: ANO1 knockdown 96h HEPG2
